CPD001 MCF7 6H-neomycin sulfate-10.0
Homo sapiens, Enrichr library LINCS L1000 Chem Pert

Set type: genes differentially expressed after treatment with a drug or compound
Resource: https://clue.io/

Up-regulated or higher (25):
ABCA5, ADK, AKAP9, ANKRA2, CEP104, CLINT1, CNOT4, CTTN, HNRNPL, LAMB4, NR2E3, OPRM1, PVR, RREB1, SLC26A1, TMT1A, UTP14A, WFS1, ZNF783, ZNF787, ZNF79, ZNF91, ZNHIT2, ZNHIT3, ZNHIT6

Down-regulated or lower (27):
CFLAR, ANXA11, TMEM109, FOS, CD207, ARSD, CISD1, TMCO1, ACAT1, ANXA2P2, AUP1, IPO9, PPIG, ADRB2, CDK19, GBE1, ABCG1, ITGA4, TAX1BP1, CASP2, RAI14, IL16, DLEC1, AASDHPPT, ANXA2P1,
NPM1, HK1
